Organism: Mus musculus
Source: Enrichr library RNAseq Automatic GEO Signatures Mouse
Set type: genes differentially expressed between conditions of a GEO RNA-seq study

Up-regulated or higher (250):
4930550C14Rik, Aadac, Aass, Abcc2, Acaa1b, Acot12, Acsm1, Afm, Agmat, Agxt, Ahsg, AI182371, Akr1c20, Akr1c6, Akr1d1, Alb, Albfm1, Aldh8a1, Aldob, Ambp, Apoa1, Apoa2, Apoa5, Apob, Apoc2,
Apoc3, Apoc4, Apof, Apoh, Apom, Apon, Aqp8, Aqp9, Arg1, Arhgap25, Asgr1, Asgr2, Aspdh, Ass1, Azgp1, Baat, Bbox1, BC025446, BC089597, Bhmt, C1qtnf6, C4bp, C8a, C8g, Camk2b,
Cpb2, Cbs, Cd74, Cd93, Cdk1, Cep85, Ces1b, Ces1c, Ces1e, Ces1g, Ces2e, Cfhr1, Cfhr2, Cfi, Ciita, Clec4a1, Clspn, Cnbd2, Cnr2, Col14a1, Col1a1, Col4a2, Col5a2, Col6a3, Cps1,
Creb3l3, Crot, Cyp2a12, Cyp2a5, Cyp2c23, Cyp2c37, Cyp2c38, Cyp2c54, Cyp2c67, Cyp2c68, Cyp2c70, Cyp2d26, Cyp2j5, Cyp3a11, Cyp3a13, Cyp3a25, Cyp4a10, Cyp4f14, Dhcr24, Crp, Dmgdh, Dnase2b, Dpys, Efcab7, Elovl2,
Evl, F10, F12, F13b, F2, F7, F9, Fabp1, Fabp2, Fbp1, Fetub, Fga, Fgb, Fgg, Foxa3, Fstl1, Ftcd, G6pc1, Gc, Gchfr, Gfra1, Gjb1, Glce, Gls2, Glyat,
Gm28438, Gm5796, Gnmt, H2-Aa, H2-Ab1, H2-DMb1, H2-Eb1, Haao, Habp2, Hal, Hamp, Hgd, Hmox1, Hpd, Hpn, Hpx, Hsd17b13, Hsd3b3, Inhbe, Inhca, Irf8, Itih1, Itih2, Itih3, Itih4,
Kif4, Klkb1, Kmo, Kng1, Kng2, Kynu, Lamb3, Lbh, Lect2, Lgals3, Lipc, Lum, Maoa, Gckr, Masp2, Mat1a, Mbl1, Mbl2, Me3, Mgam, Micall2, Miga1, Mpeg1, Mst1, Mttp,
Mug1, Mug2, Mug3-ps, Nat8f2, Nek2, Nr0b2, Nr1i3, Hrg, Onecut2, Otc, Otulinl, Pamr1, Pla2g12b, Plg, Plxnc1, Poglut3, Postn, Ppic, Prcp, Prdm1, Prkch, Prodh2, Proz, Pzp2, Qprt,
Rgn, Rida, Serpina10, Serpina11, Serpina1a, Serpina1b, Serpina1c, Serpina1d, Serpina1e, Serpina6, Serpina7, Serpinc1, Serpind1, Serpinf2, Sgo2a, Slc10a1, Slc27a2, Slc27a5, Slc2a2, Slc49a3, Lat2, Slco1b2, Sord, Spp2, Stmn1,
Stoml1, Stra6l, Styx, Sult1d1, Tekt1, Timd2, Timp1, Tm4sf4, Tnfrsf21, Top2a, Tpd52, Tpx2, Tril, Ttc39c, Ttr, Ugt2a3, Ugt2b36, Ugt3a2, Uox, Upb1, Urah, Uroc1, Vash1, Vstm4, Wfdc21

Down-regulated or lower (247):
2300009A05Rik, 4930578G10Rik, A430033K04Rik, Acaca, Acacb, Acly, Aco1, Acsf3, Acsm3, Acss2, Adcy10, Adhfe1, Adig, Adrb3, Agpat3, Agt, Akap7, Akt2, Alad, Ap4m1, Ar, Por, Atg2b, Atp10d, Atxn7l1,
Babam2, BC035947, Bckdha, Bckdhb, Bckdk, Boc, Bpnt1, Brinp3, Btaf1, C1qtnf12, C1ra, C2, Ca13, Ca5b, Cask, Ccl19-ps4, Ccnl2, Cd209b, Cecr2, Cenpv, Cfd, Chd7, Chml, Clpp, Cluh,
Cox8a, Cp, Crat, Csnk2b, Cxcl11, Cxxc1, Cyp4f17, Dalrd3, Dazap1, Dbt, Dcn, Dcst2, Dct, Ddhd2, Ddx27, Dennd2d, Derl1, Dixdc1, Dnaja3, Dot1l, Dtx2, Eci1, Ecsit, Elovl6, Epb41l2,
Ercc6l2, Farsb, Fasn, Fgf10, Fgfbp3, Fign, Flad1, Fto, Fubp1, Gadd45gip1, Gata6, Gde1, Gm10392, Gm10600, Gm13199, Gm13301, Gm13302, Gm15429, Gm17081, Gm19065, Gm2163, Gm5859, Gm6161, Gm9978, Gnb5,
Gpd2, Gpr165, Gpx3, Grcc10, Grem2, Grin2b, Gstp2, Gucd1, Gys1, Hoxa3, Hoxc9, Hsd17b8, Iah1, Ide, Ifi205, Ifrd1, Igkc, Immp2l, Insr, Ints10, Irs1, Isca1, Isl1, Isyna1, Jade1,
Kif5c, Klb, Klhl2, Lgals12, Lman2l, Lmf1, Lrfn4, Lrrc24, Lrrc58, Lrrc59, Lsm12, Man2c1, Maob, Mccc2, Metap1d, Mipep, Mknk2, Mlxipl, Mmp9, Mogat1, Mrpl38, Mrps15, Mterf3, Mtus1, Mtx1,
Nat8l, Naxd, Ncoa4, Ndufc2, Ndufs7, Negr1, Nr1d1, Nr2f1, Sf1, Nrg4, Nrip1, Nudt5, Nup205, Pank4, Papss1, Paxbp1, Pcdhgb5, Pcx, Pdss1, Pfkfb1, Pgm2, Phpt1, Pigo, Pkdcc, Plac9,
Plin1, Podn, Pomt1, Ppp2r1b, Prkag2, Prpf38b, Prrt1, Prss41, Pxk, Rasgrf1, Rbm14, Rbm47, Retn, Rgs7bp, Rhbdd2, Rhbdl1, Ripk4, Rnft2, Rnpc3, Rrs1, S100a1, Scaf4, Scd2, Scn3b, Sec61a2,
Sfxn1, Sgta, Sh2b2, Sh3glb2, Shisa9, Sik2, Slc22a23, Slc25a28, Slc25a44, Slc44a3, Slc5a6, Sntb1, Spata31f1b, Srebf1, Srf, Stub1, Stx1b, Syde2, Taf9b, Tbc1d4, Tcaim, Thada, Thrsp, Timd4, Timm50,
Tkt, Tlcd1, Tmem143, Tmem238, Tmem254, Tmem53, Tmprss11g, Tomm40, Tspyl2, Ubqln1, Uck1, Ulbp3, Urb1, Vps13c, Wt1, Xbp1, Ybx3, Zfp326, Zfp598, Zfp882, Zfp966, Zkscan8

Set: Mrp4 Knock Adipose Tissue GSE162037 1
Study: GSE162037
